Organism: Mus musculus
Source: Enrichr library HDSigDB Mouse 2021
Set type: gene signatures collected for Huntington's disease research
Resource: https://www.hdinhd.org/

Genes (226):
Ablim3, Acat1, Aff2, Ahi1, Alk, Ammecr1, Ankrd24, Ankrd6, Ano4, Apba2, Apoo, Arrb1, Aste1, Atp11b, Atp2b1, Atp2c1, Atxn1, Baiap3, Basp1, Bcl11b, Bin1, Cacna2d1, Camkk2, Camta1, Ccar1,
Cdh11, Cdh13, Chrm2, Chsy3, Cit, Ckb, Clstn2, Cmip, Cntn4, Cog5, Col25a1, Colec12, Copg2, Csmd2, Cspg5, Cst3, Ctdspl, Cygb, Dach1, Dapk1, Dgat1, Dgkb, Dlgap1, Dlgap2, Dnah9,
Dnajc6, Dock10, Dock7, Dtd1, Dtnb, Enah, Epha10, Epha4, Epo, Fam110b, Fam135a, Fam222a, Fgfr2, Fli1, Fndc1, Foxp1, Frmpd4, Garnl3, Gas7, Ghr, Glp2r, Gnas, Gng2, Golm2, Gpr88,
Grin2a, Gsdme, Gsk3b, Hacd4, Hap1, Hdac4, Hdac9, Hhip, Ift88, Igsf21, Ints8, Iqgap1, Jakmip1, Kat6a, Kcnc1, Kcnc2, Kcng3, Kdm4c, Khdrbs3, Kif1a, Kif21a, Klhl32, Kmt2c, Kpna3, Large1,
Lmo3, Lmo4, Lmtk3, Lrrc7, Luc7l2, Macrod1, Magi1, Magi3, Map7d2, Mapk10, Mcc, Mef2c, Mpp7, Msi2, mt-Nd2, mt-Nd4, Myo5a, Myo5b, Ncald, Ncoa1, Ndfip1, Nell2, Neto1, Nfasc, Nipsnap1,
Nlk, Nmnat2, Nnat, Nos1, Npy, Ntm, Ntn4, Nyap2, Olfm2, Otof, Oxct1, P2ry14, Pam, Pcp4, Pde10a, Pde8b, Peg3, Pfkp, Pgrmc1, Phf24, Phlpp1, Pik3cb, Plcb4, Plcl2, Pmepa1,
Ppib, Ppp3ca, Prkce, Ptn, Ptprd, Ptprn, Ptprs, Ptprt, Ralgapa2, Ralyl, Rap1gap, Rapgef4, Raph1, Rarb, Rassf3, Rb1, Rbfox1, Rere, Rev3l, Rfx7, Rgs17, Rgs7bp, Rims3, Rims4, Ripor2,
Rora, Rph3a, Scfd2, Scg2, Setd2, Sgms1, Sil1, Slc22a17, Slc25a23, Slc44a5, Slc6a1, Snx21, Sorcs1, Sox6, Spag5, Spock1, Sptbn4, Srgap1, Srsf7, Ssbp4, Sst, St3gal4, St6galnac2, Stmn1, Strbp,
Tacr1, Tbc1d30, Tcp11l1, Tef, Tmeff2, Tmem132b, Tmem132d, Tmem191, Tnrc18, Tox, Tox3, Traf3ip2, Trappc9, Trim9, Trpc7, Ttc21b, Txndc16, Uhrf2, Upp2, Usp29, Uvrag, Vmp1, Wwc1, Zbtb20, Zmiz1,
Znrf2

Gene list: Genes Down-Regulated In Sst/Npy-expressing Interneurons Of R6/2 Vs WT PMID32681824
Study: PMID:32681824
